# GSE164364 0 V 1 ZYMOSAN MOUSE

Organism: Mus musculus
Source: Enrichr library RummaGEO DrugPerturbations 2025
Set type: genes differentially expressed after treatment with a drug or compound
Resource: https://rummageo.com/

Up-regulated or higher (5):
- Arfgap2 (ARF GTPase activating protein 2)
- Hsd17b10 (hydroxysteroid (17-beta) dehydrogenase 10)
- Il2rb (interleukin 2 receptor, beta chain)
- Qtrt1 (queuine tRNA-ribosyltransferase catalytic subunit 1)
- Stn1 (STN1, CST complex subunit)

Study: GSE164364
